Organism: Rattus norvegicus
Source: Enrichr library DrugMatrix
Set type: genes differentially expressed in rat or human cells and tissues after a compound
Resource: https://ntp.niehs.nih.gov/drugmatrix/

Up-regulated or higher (300):
Abcb10, Abcc1, Abhd14b, Abi1, Acaa2, Acadm, Acss2, Adam10, Adipor2, Auh, Akap17a, Akr7a3, Amfr, Anapc5, Ankrd13c, Araf, Arf4, Arid2, Atp1b1, Atp2b1, Atp5f1c, Atp5f1d, Atp5mc2, Atp5mc3, Atp5pb,
Atp5po, Atp6v0e2, Atp6v1a, Banf1, Bckdhb, Bgn, Bkgd, Bmpr2, Bzw1, C13h1orf115, C17h6orf62-ps1, Ca2, Calb1, Calm2, Calm3, Canx, Cavin1, Cavin3, Ccnt2, Cd48, Cd63, Cdc42, Cdc50a, Cdkn1c, Cfl1,
Chd1l, Chmp5, Cisd1, Clcn1, Clcnka, Clp1, Cmpk1, Cnn3, Col12a1, Col4a1, Col4a5, Col5a1, Col6a1, Col6a3, Comt, Copz1, Cp, Cpd, Cpne3, Cpt1a, Cs, Csde1, Csrp1, Cth, Ctsc,
Cxcl12, Cxxc5, Cycs, Dab2ip, Dcn, Ddx6, Desi2, Dnpep, Dstn, Dync1li2, Dynll1, Echdc2, Echs1, Ednrb, Eif4g2, Eif5, Epcam, Ephx2, Erlin1, Esd, Fam111a, Fat1, Fbln5, Fermt2, Flna,
Fmo3, Fndc3b, Fth1, Gadd45a, Galnt2, Gclc, Gda, Gdi2, Glod5, Gsta2, Gtf2h5, Hadh, Hand1, Hao2, HIAT1, Hmga2, Hmgb2, Hmgn1, Hnmt, Hnrnpa1, Hpgd, Hsbp1, Hsd11b2, Hspa5, Hspa8,
Id3, Id4, Igfbp5, Itm2c, Kansl2, Klhl42, Klk1b3, Pnp, Lamp1, Lamp2, Laptm4b, Ldha, Lman1, LOC103690178, LOC494529, LOC685548, LOC690109, Loxl2, Lrp6, Ltbp4, Lypla2, Maf, Maf1, Mal2, Manf,
Marcks, Mccc1, Med1, Mgat3, Mgp, Mpc1, Mpp1, Mrpl53, Mrps5, Msl2, Mtmr2, Mtpn, Mxd4, Ndrg1, Ndufa3, Ndufb11, Ndufb8, Ndufs7, Nedd4, Nid2, Nptxr, Nr2f2, Nrep, Nsmaf, Nudt21,
Nudt4, P4ha1, P4hb, Pabir1, Pccb, Pcmtd2, Pcolce, Pdia3, Pecr, Pgk1, Phb2, Plau, Plekhb2, Plpp3, Podxl, Pole4, Popdc2, Ppargc1a, Ppp1cb, Ppp2cb, Ppp2r1b, Prc1, Prdx1, Prdx2, Prkar2a,
Psat1, Psmd11, Ptprj, Pts, Puf60, Rab11b, Rack1, Raly, Ranbp1, Rap1gap, Rarres2, Rbbp7, Rbpms2, Rdh16, Reck, Rere, Rfx1, RGD1561181, RGD1564906, Rida, Rmnd5a, Rnf5, Rpl10a, Rpl6, Rps10,
Rps19, Rps20, Rtl8a, Sdhd, Selenof, Sert1, Sertad2, Sf3b2, Sfr1, Slc22a18, Slc25a3, Slc25a30, Slc44a4, Slc4a4, Smad5, Smim14, Snw1, Snx3, Sod1, Sostdc1, Sparc, Spon1, Spp1, Spp2, Spred2,
Src, Srsf5, Stat3, Stmp1, Stt3b, Dst, Tacr1, Tagln, Tagln2, Tbc1d14, Tceal9, Tff3, Tgm2, Timm13, Timm23, Tmbim6, Tmed2, Tmlhe, Tmpo, Tnc, Tns1, Tomm22, Tpm4, Trappc13, Trim28,
Tsc22d4, Tsen34, Tubb4b, Tubb5, Txn1, Txnip, Ube2b, Ube2j2, Ube2l3, Ube2z, Ucp1, Umod, Uqcrc2, Use1, Vdr, Vegfa, Wls, Wnk1, Ybx1, Zbtb7a, Zc3h15-ps3, Zeb1, Zfand6, Zfp36l1, Zfp36l2

Down-regulated or lower (300):
Arpc1a Apoc1 Mrps23 Pgap6 Atp5mf Furin Psma4 Zfp638 Sgta Grpel1 RT1-Da Tst Macrod1 Cdc5l Babam2 Crat Acadl Snx5 Nudt16l1 Slpi Rab11a Msrb1 Adi1 Urgcp Cyp4a8
Nr0b2 Egf Enpep Prxl2b Mrps35 Hadhb Acta2 Lmbrd1 Tyro3 Rbp1 Pah Fam98a Tln2 Tmem252 Alb Stmn1 Bpgm Alas2 Lias Bpnt1 Ggh Afg3l2 Slc37a4 Mrpl27 Dusp3
Taldo1 Ccl6 Bsg Ddc Lrpap1 Ndufs6 Itpa Cmtr1 Ppp2ca Tmem223 Acaa1b Orai1 Fbxw11 Serpini2 Vmp1 Pi4ka Gpx3 Glul Tmed9 Tmem14c Fads1 Prr14 Tbca Slc22a1 Mrpl16
Pxmp4 Slc19a1 Nlgn2 Lyplal1 Sars1 Ikzf5 Skap2 Tyrobp Nubp1 Hp Fxyd2 Zfp354a Irf7 Kiaa1191 Sephs2 Prss8 Slc7a12 Bag3 Klf9 Mgll Cndp1 Rbis Cisd3 Kgd4 Aadat
Ces1c Nedd8 Actl6a Defb1 Rpl29 Sdcbp Atp5f1a Rps6 Ezr Mif Psph Me1 Mgst1 Emc3 Cltrn Zcchc7 Psmc4 Npc2 Cstb LOC120101643 Eif2s1 Plbd2 Ahcy PTHR1 C1h11orf58
Acy1 Btf3 Serp1 Stx7 G6pc1 Ncbp1 Retsat Acsl3 Thnsl2 Mgat4b Rps8 Nit2 Fahd2a Pklr Zfx Rps3a Lyz2 Swi5 Anxa1 LOC302085 Slc7a7 Glyatl2 Pck1 Psmb3 Eef2
Gsta3 Cox5a Cdhr5 Eif2b4 Isca1 C1qc Odc1 Lamtor2 Mrpl15 Rnf7 Clk2 Tbce Slc3a2 Trappc2l Adh1c Slc29a3 Prelid1 Akr1a1 Irak1 Nedd4l Rnls Pyroxd2 Rab29 Ppp6c Ehhadh
Psma5 Vdac2 Fbp1 Perp Tfrc Apoo Ola1 Slc38a3 Slc3a1 Anapc11 Eif4a1 Rrp7a Gstp1 Stard10 Rab24 Calml4 Srrm2 Apoe Man2c1 Tgoln2 Npm1 Rhoa Decr1 Cnpy3 Pgrmc1
Hexa Wsb2 Mrpl18 Samm50 Crym Eif3h C5h1orf210 Plcg1 Ndufb10 Bloc1s2 Inmt Rpl10 Prodh2 Acadvl Gng13 Mbd3 Psmc2 Khk Dpp4 Agpat1 Mtarc2 Nme2 Plrg1 Dio1 Slc2a2
Ccng1 Rps17 Bcap31 Aspg Prph Selenop Ndufb7 Ppfia4 Ptgds Tpt1 Tnpo3 Exosc4 Abca2 Tmem126a Lypla1 Ctss Gal Sat2 Rpl39 Nnt Pbld1 Ostf1 Higd2a Mrpl28 Mrps25
Churc1 Psmc1 Rpl35a Ak4 Gipc2 Pold4 Dcxr Cnot8 Lhpp Cd74 Selenbp1 Sdf4 Gucy1b2 Depp1 Gc Tmem9b Ugp2 Ankrd17 Cept1 Kcna2 Abcb6 Dao Yipf1 Ibsp Galnt11
Cox7b Slc22a2 Psmb7 Haao Tsku Dnaja2 Hprt1 Plac8 Acsm2 Rab17 Pip4p2 Espn Rhoc Hnrnpk Etnk1 Clk4 Nr1h3 Fcgr3a Cmbl Cyp2e1 Ccn2 Herpud1 Eci3 Gstt3 Acox1

Gene list: Doxorubicin-4 mg/kg in Saline-Rat-Kidney-5d
